Set: CRCGN017_MCF10A.WT.HP_24H:M19
Species: Homo sapiens
Database: Harmonizome dataset Carcinogenome Chemical Perturbation Carcinogenicity Signatures
Description: penicillin-v-potassium 100.91 um perturbation at 24 h in MCF10A.WT.HP (Carcinogenome)
Set type: small molecule perturbation
Association: gene-small molecule perturbation associations by differential expression of gene following small molecule perturbation
Measurement: gene expression by L1000 assay

Increased expression (49):
CASP2, SPAG4, SSR3, CNRIP1, ABHD4, ADAM10, PTGS2, HBB, MTA2, NUTF2, WIF1, EIF2S3, RBBP5, HBA1, THRAP3, PPP3R1, CEPT1, TOMM22, STT3A, OSTF1, HNRNPL, MDM4, SMU1, IFI6, KAT6B,
HNRNPH1, TBL1XR1, AGPS, ADRB2, SRSF6, SNRNP40, TIMM10B, HP1BP3, TLK1, MAP3K1, PRPF39, GSR, TRMT2B, ARPC4-TTLL3, ARF6, RAB3D, U2AF2, CYP20A1, RPL39, RPL34, MED18, WDR76, EIF5AL1, ZNF652

Decreased expression (25):
CNDP2 TARBP1 CCNB1 CLPX BASP1 KIF20A SGK1 OAT XPO7 SNX7 CLK3 ACAA1 RAI14 WASHC4 TMCC2 EXOC3 TLCD3A ELMO1 MINDY1 CDHR2 ZSCAN5A WRN SLC66A2 YY1AP1 EPB41L3
